Triamcinolone
Homo sapiens, Enrichr library LINCS L1000 Chem Pert Consensus Sigs

Set type: genes differentially expressed after treatment with a drug or compound
Resource: https://maayanlab.cloud/sigcom-lincs/#/Download

Up-regulated or higher (245):
MYH2 SLC29A1 DCN RRM1 PCOLCE JADE2 GREM1 CEBPA MCM10 PTGES ASL CISH TMEM176B ECM1 PTPN3 PPP1R3C EXOSC4 KIAA0930 CYP4B1 DDX56 MTHFD1 DTX4 GPX3 SLC19A2 SLC20A1
PDGFRL SLC43A3 MXRA8 TNNC1 KDM5D NOP16 RTN2 THY1 DUSP7 CXCL14 CD36 RCL1 CNPY3 FSTL3 ALOX5 SFRP1 ESPL1 AMDHD2 ZBTB16 PUS7 COX17 MYO1B FGL2 DKC1 PPP1R1A
GLS SAMD4A CD163 RPS4Y1 SLPI NFKBIA MALL TAGLN FXYD1 FAP TACSTD2 NNMT PAXIP1 DICER1 ARNT2 UGP2 DPT CPM NREP ACTA1 MRPL12 ESRP1 CITED2 PRSS8 TNIP1
MX2 SLC39A14 CXCL9 TGFB1 RAF1 ATP2A3 CTSH DPYSL2 DLC1 MUC1 TNNC2 AQP3 TUBA3D TNNI2 CLIC5 MYL2 TPSAB1 AZGP1 EXPH5 HACD2 SHMT1 ASPN LY6E STEAP3 TSPAN4
PLAT SLC31A2 ACAT1 THOC7 PCLAF MGLL RPN1 JCHAIN SOCS1 EIF1AY SDC1 SORD ADAMTSL3 GINS2 CLEC3B PLEKHA5 TGFA NUAK1 ADCY9 MTCL1 TIMP3 CXCL12 CEBPD ACO1 ESRP2
MYH10 POLA2 AKAP1 PKP4 SNRNP25 SERPINA5 AIMP2 CFD RAB25 SPRY4 TMEM176A PHTF2 IFRD2 GAMT ECHDC3 MB FRZB SLC19A1 SERPING1 LSM5 GADD45B SLC39A4 SIK1 ADARB1 POLE2
TOR3A ORC1 ALG5 PXN PPL UBL4A NXN IPO13 PODXL CDS1 PCSK6 ADGRF5 MPRIP S100A9 STC1 CUTC C1S ZWINT POU2AF1 BHMT2 MPZL2 TRIM14 ACSL1 AEBP1 CCNB2
SLCO4A1 CILP LPL P3H2 UCHL5 TPSB2 IMPA2 SERPINF1 ADCY1 CYB5A MEST IRAK3 SERPINE1 SEMA3F STK39 CCDC86 RHOD UMOD HBB CR2 FABP5 PTP4A3 EGF CRISPLD2 LOX
BOP1 FBLN1 PLXNA2 S100A2 CA2 ANKRD46 CKM FANCG KCNS3 CCL19 DNM1L SFTPD RETREG1 TMEM131L SLN MCM2 SUCLA2 TMT1A LYZ BHMT ITPR3 MAOA HPN ADM INPP5A
SCNN1A PLN MTRR PTPN13 MCM6 RYR1 RARRES2 MMP11 CPE USP13 ATAD2 TSC22D3 SSBP2 PDZD2 RFTN1 S100A8 FKBP5 CENPM CSTA TBC1D9

Down-regulated or lower (243):
ANXA1, IQGAP2, SCGB2A2, YPEL5, SQSTM1, ADAM28, LMO4, CXCL5, LGR5, CXADR, MCTP1, KDM3A, EFNB2, HAVCR1, RBBP7, TCEAL9, TARP, MICAL2, SOX4, IKZF1, ATP8B1, NPY, AKAP7, SMC1A, NDRG4,
BCL3, SMAD3, ENC1, IFI6, RARRES1, CYBB, TGIF1, HEPH, CHST1, SNCA, TSPO, MMP7, SNAP25, CDKN1B, CST7, GATA6, CXCL6, APOBEC3G, NUCB2, RSRP1, SLC2A10, CCK, GPM6A, IGFBP3, OAT,
PTPRN2, SLC7A11, KIF21B, OLFM4, ANKRA2, EIF5A, ARL4C, ENPP1, HSPA1A, DOK5, PLP1, STC2, NRIP3, PRKCH, MDK, CXCL1, AGR2, HSP90AA1, RHOC, RCN1, RAB8B, ABCG2, LRP10, GAS1, EGR2,
EIF5, NLRP2, FCN1, BRD2, HEY1, PSMB8, PNKP, TRPS1, EIF1, TM4SF4, GEM, FOXG1, TM4SF20, LRRN3, PAGE4, DNAJC6, CXCL8, NDP, SLC12A2, SMARCA1, PNMA8A, CST1, GABRP, DDOST, BNIP3L,
DLK1, LY75, LEFTY1, FN1, BHLHE41, NAP1L3, ZNF586, WDTC1, TOX, RRAGC, NCAM1, SELL, DDIT3, KRT23, ARHGEF3, PDIA3, SRC, PBX1, SERINC5, INSIG1, FCGBP, GABARAPL1, SEMA6A, PTN, ID4,
ZNF266, PEG3, MED1, XYLT1, NTS, EFHD2, FAR2, DRC9, MLF2, NCALD, ETNPPL, HOMER1, IDS, MMP12, CTSB, PNMA2, CDH17, GOLM1, TCF7, ANXA13, MMP1, OFD1, DUSP4, RLF, CAPN6,
RELB, ALDH2, HEXB, TAC1, EGR3, GABARAPL2, BAMBI, PTX3, RAP2A, BTG1, ERAP1, ABCA8, ASCL1, IER5, PPIB, MGST3, KLRC3, JMJD1C, NRN1, NUDT11, DHRS2, CLU, EIF2S3, SLC25A14, PPP1R15A,
HAS2, NEU1, IER3, CX3CR1, ENO2, PDE4B, KLHL24, AP1S2, BAALC, MAFF, SAT1, JUN, FEZ1, HMOX1, FOSL1, TWF1, SYT11, NSA2, CXCL3, PADI2, BTN3A1, MID1, TOX3, SPP1, TSPAN5,
DLST, TNFAIP3, CDH2, RNF167, CDK7, BPGM, KLRK1, IFT20, BEX1, SLC16A4, HMGCS1, USH1C, QPCT, ZIC1, TAPBP, IFI27, TCEAL2, GPM6B, ATF3, MARCKS, GJA1, AKIRIN1, MSX1, UCHL1, LONP2,
CLCN3, F2RL1, AMACR, ZNF432, CXCL2, TLR4, MAMLD1, TSPOAP1, SOX9, QKI, MPPED2, TANK, IL2RG, SST, CSRP2, ID2, ARMCX6, ZNF721
